Gene set: Rapamycin_HepG2/C3A
Species: Homo sapiens
Database: Harmonizome dataset Tahoe Therapeutics Tahoe 100M Perturbation Atlas
Description: Rapamycin perturbation in HepG2/C3A cell line (Tahoe Therapeutics)
Set type: drug perturbation
Association: gene-drug perturbation associations by differential expression of gene following drug perturbation
Measurement: gene expression by RNA-seq

Increased expression (100):
- AKAP12 (A-kinase anchoring protein 12)
- SERPINE1 (serpin family E member 1)
- FN1 (fibronectin 1)
- SPTBN1 (spectrin beta, non-erythrocytic 1)
- EEF2 (eukaryotic translation elongation factor 2)
- ENO1 (enolase 1)
- TRIO (trio Rho guanine nucleotide exchange factor)
- ATXN1 (ataxin 1)
- RERE (arginine-glutamic acid dipeptide repeats)
- HSPA5 (heat shock protein family A (Hsp70) member 5)
- FNDC3B (fibronectin type III domain containing 3B)
- ZMYND8 (zinc finger MYND-type containing 8)
- SLC38A2 (solute carrier family 38 member 2)
- ASPH (aspartate beta-hydroxylase)
- PEG3 (paternally expressed 3)
- FMNL2 (formin like 2)
- PTTG1IP (PTTG1 interacting protein)
- ERO1A (endoplasmic reticulum oxidoreductase 1 alpha)
- PLOD2 (procollagen-lysine,2-oxoglutarate 5-dioxygenase 2)
- SORL1 (sortilin related receptor 1)
- MAML2 (mastermind like transcriptional coactivator 2)
- SAMD4A (sterile alpha motif domain containing 4A)
- TNS1 (tensin 1)
- HIVEP2 (HIVEP zinc finger 2)
- TBC1D8 (TBC1 domain family member 8)
- GBE1 (1,4-alpha-glucan branching enzyme 1)
- ELL2 (elongation factor for RNA polymerase II 2)
- RUNX1 (RUNX family transcription factor 1)
- ACSL4 (acyl-CoA synthetase long chain family member 4)
- VPS54 (VPS54 subunit of GARP complex)
- EHBP1 (EH domain binding protein 1)
- TM4SF1 (transmembrane 4 L six family member 1)
- FTH1 (ferritin heavy chain 1)
- NEDD9 (neural precursor cell expressed, developmentally down-regulated 9)
- FRMD5 (FERM domain containing 5)
- MBNL2 (muscleblind like splicing regulator 2)
- CTSB (cathepsin B)
- PTPRN2 (protein tyrosine phosphatase receptor type N2)
- TPT1 (tumor protein, translationally-controlled 1)
- PLIN2 (perilipin 2)
- TPM4 (tropomyosin 4)
- IGF1R (insulin like growth factor 1 receptor)
- AGAP1 (ArfGAP with GTPase domain, ankyrin repeat and PH domain 1)
- DOCK4 (dedicator of cytokinesis 4)
- GMDS (GDP-mannose 4,6-dehydratase)
- ARHGAP21 (Rho GTPase activating protein 21)
- HSPD1 (heat shock protein family D (Hsp60) member 1)
- SESTD1 (SEC14 and spectrin domain containing 1)
- HOOK2 (hook microtubule tethering protein 2)
- TXNRD1 (thioredoxin reductase 1)
- TMEM123 (transmembrane protein 123)
- MSI2 (musashi RNA binding protein 2)
- EPAS1 (endothelial PAS domain protein 1)
- APOA2 (apolipoprotein A2)
- CP (ceruloplasmin)
- OSBPL10 (oxysterol binding protein like 10)
- ESYT2 (extended synaptotagmin 2)
- RPS6KA3 (ribosomal protein S6 kinase A3)
- GK (glycerol kinase)
- AGO2 (argonaute RISC catalytic component 2)
- DSPP (dentin sialophosphoprotein)
- KDM3A (lysine demethylase 3A)
- IGF2BP2 (insulin like growth factor 2 mRNA binding protein 2)
- SLC38A1 (solute carrier family 38 member 1)
- GAPDH (glyceraldehyde-3-phosphate dehydrogenase)
- RAI14 (retinoic acid induced 14)
- WWTR1 (WW domain containing transcription regulator 1)
- AFF1 (ALF transcription elongation factor 1)
- PTPRF (protein tyrosine phosphatase receptor type F)
- NPAS2 (neuronal PAS domain protein 2)
- EXT1 (exostosin glycosyltransferase 1)
- ARFGEF3 (ARFGEF family member 3)
- PDIA3 (protein disulfide isomerase family A member 3)
- ATP10A (ATPase phospholipid transporting 10A (putative))
- MAGI2 (membrane associated guanylate kinase, WW and PDZ domain containing 2)
- UBR4 (ubiquitin protein ligase E3 component n-recognin 4)
- P4HA1 (prolyl 4-hydroxylase subunit alpha 1)
- STAU1 (staufen double-stranded RNA binding protein 1)
- DCBLD2 (discoidin, CUB and LCCL domain containing 2)
- RPL35A (ribosomal protein L35a)
- TBC1D22A (TBC1 domain family member 22A)
- MARCKS (myristoylated alanine rich protein kinase C substrate)
- DLC1 (DLC1 Rho GTPase activating protein)
- CRIM1 (cysteine rich transmembrane BMP regulator 1)
- IGFBP3 (insulin like growth factor binding protein 3)
- RALGAPA2 (Ral GTPase activating protein catalytic subunit alpha 2)
- STK17A (serine/threonine kinase 17a)
- PLEC (plectin)
- TNS3 (tensin 3)
- PTK2 (protein tyrosine kinase 2)
- FAM13A (family with sequence similarity 13 member A)
- POLR2A (RNA polymerase II subunit A)
- MBNL1 (muscleblind like splicing regulator 1)
- SCD (stearoyl-CoA desaturase)
- FTL (ferritin light chain)
- GLG1 (golgi glycoprotein 1)
- PGK1 (phosphoglycerate kinase 1)
- SPSB1 (splA/ryanodine receptor domain and SOCS box containing 1)
- NDRG1 (N-myc downstream regulated 1)
- IRF2BP2 (interferon regulatory factor 2 binding protein 2)

Decreased expression (100):
- APOB (apolipoprotein B)
- SERPINA1 (serpin family A member 1)
- MT2A (metallothionein 2A)
- C3 (complement C3)
- RPS12 (ribosomal protein S12)
- IGF2 (insulin like growth factor 2)
- STAT1 (signal transducer and activator of transcription 1)
- ITGA2 (integrin subunit alpha 2)
- IGFBP1 (insulin like growth factor binding protein 1)
- DHRS2 (dehydrogenase/reductase 2)
- RPL37A (ribosomal protein L37a)
- RPS2 (ribosomal protein S2)
- TRIM26 (tripartite motif containing 26)
- RPL11 (ribosomal protein L11)
- MRTFA (myocardin related transcription factor A)
- BCL2L1 (BCL2 like 1)
- RBM39 (RNA binding motif protein 39)
- RPL9 (ribosomal protein L9)
- EIF5B (eukaryotic translation initiation factor 5B)
- RIGI (RNA sensor RIG-I)
- B2M (beta-2-microglobulin)
- RPL26 (ribosomal protein L26)
- EIF2AK2 (eukaryotic translation initiation factor 2 alpha kinase 2)
- ITGB1 (integrin subunit beta 1)
- ABCA5 (ATP binding cassette subfamily A member 5)
- NPM1 (nucleophosmin 1)
- PTMA (prothymosin alpha)
- CFB (complement factor B)
- MED13L (mediator complex subunit 13L)
- SET (SET nuclear proto-oncogene)
- ACTR3 (actin related protein 3)
- UBXN4 (UBX domain protein 4)
- MDM2 (MDM2 proto-oncogene)
- IFNGR1 (interferon gamma receptor 1)
- ISG15 (ISG15 ubiquitin like modifier)
- PAPOLA (poly(A) polymerase alpha)
- TNFSF14 (TNF superfamily member 14)
- CUL3 (cullin 3)
- BCLAF1 (BCL2 associated transcription factor 1)
- TMSB10 (thymosin beta 10)
- FGA (fibrinogen alpha chain)
- MBNL3 (muscleblind like splicing regulator 3)
- A2M (alpha-2-macroglobulin)
- MNAT1 (MNAT1 component of CDK activating kinase)
- PRPF40A (pre-mRNA processing factor 40A)
- TNFAIP3 (TNF alpha induced protein 3)
- NRIP1 (nuclear receptor interacting protein 1)
- PABPC1 (poly(A) binding protein cytoplasmic 1)
- LRRTM4 (leucine rich repeat transmembrane neuronal 4)
- RBM33 (RNA binding motif protein 33)
- KTN1 (kinectin 1)
- LUC7L3 (LUC7 like 3 pre-mRNA splicing factor)
- SBNO1 (strawberry notch homolog 1)
- IFI6 (interferon alpha inducible protein 6)
- CALM2 (calmodulin 2)
- NAP1L1 (nucleosome assembly protein 1 like 1)
- MAP4K4 (mitogen-activated protein kinase kinase kinase kinase 4)
- NCKAP1 (NCK associated protein 1)
- YWHAB (tyrosine 3-monooxygenase/tryptophan 5-monooxygenase activation protein beta)
- LCN2 (lipocalin 2)
- RPL17-C18orf32 (RPL17-C18orf32 readthrough)
- SP100 (SP100 nuclear body protein)
- WDR43 (WD repeat domain 43)
- PNPT1 (polyribonucleotide nucleotidyltransferase 1)
- VCL (vinculin)
- IL6ST (interleukin 6 cytokine family signal transducer)
- FXR1 (FMR1 autosomal homolog 1)
- CPE (carboxypeptidase E)
- NEMF (nuclear export mediator factor)
- NACA (nascent polypeptide associated complex subunit alpha)
- RPS17 (ribosomal protein S17)
- IFIH1 (interferon induced with helicase C domain 1)
- RPL7 (ribosomal protein L7)
- CCNL1 (cyclin L1)
- HIF1A (hypoxia inducible factor 1 subunit alpha)
- RPS3 (ribosomal protein S3)
- GPAM (glycerol-3-phosphate acyltransferase, mitochondrial)
- SMURF2 (SMAD specific E3 ubiquitin protein ligase 2)
- PEG10 (paternally expressed 10)
- B4GALT5 (beta-1,4-galactosyltransferase 5)
- MACF1 (microtubule actin crosslinking factor 1)
- RPL21 (ribosomal protein L21)
- MAPK8 (mitogen-activated protein kinase 8)
- HSP90AA1 (heat shock protein 90 alpha family class A member 1)
- ZC3H15 (zinc finger CCCH-type containing 15)
- ITIH2 (inter-alpha-trypsin inhibitor heavy chain 2)
- BBX (BBX high mobility group box domain containing)
- JAK1 (Janus kinase 1)
- H3-3B (H3.3 histone B)
- RPL38 (ribosomal protein L38)
- TRIM25 (tripartite motif containing 25)
- RPS5 (ribosomal protein S5)
- EIF3L (eukaryotic translation initiation factor 3 subunit L)
- RPL36 (ribosomal protein L36)
- SMARCC1 (SWI/SNF related BAF chromatin remodeling complex subunit C1)
- RPL10A (ribosomal protein L10a)
- RPS25 (ribosomal protein S25)
- TIMP1 (TIMP metallopeptidase inhibitor 1)
- ALPK2 (alpha kinase 2)
- FBXO31 (F-box protein 31)
